Set: trichostatin A-2247
Species: Homo sapiens
Database: Harmonizome dataset CMAP Signatures of Differentially Expressed Genes for Small Molecules
Set type: small molecule perturbation
Association: gene-small molecule associations by differential expression of gene following small molecule perturbation
Measurement: gene expression by microarray

Increased expression (98):
- ACSBG1 (acyl-CoA synthetase bubblegum family member 1)
- ADM (adrenomedullin)
- AHNAK2 (AHNAK nucleoprotein 2)
- ANG (angiogenin)
- ANGPTL4 (angiopoietin like 4)
- ARMCX2 (armadillo repeat containing X-linked 2)
- ASAP3 (ArfGAP with SH3 domain, ankyrin repeat and PH domain 3)
- BAIAP3 (BAI1 associated protein 3)
- BIRC3 (baculoviral IAP repeat containing 3)
- CA5B (carbonic anhydrase 5B)
- CAVIN1 (caveolae associated protein 1)
- CDKN2D (cyclin dependent kinase inhibitor 2D)
- CEP112 (centrosomal protein 112)
- CLGN (calmegin)
- CORO1A (coronin 1A)
- CXADR (CXADR cell adhesion molecule)
- CYLD (CYLD lysine 63 deubiquitinase)
- CYP46A1 (cytochrome P450 family 46 subfamily A member 1)
- DHRS2 (dehydrogenase/reductase 2)
- DLX2 (distal-less homeobox 2)
- DNAI7 (dynein axonemal intermediate chain 7)
- DNAJC12 (DnaJ heat shock protein family (Hsp40) member C12)
- DOCK4 (dedicator of cytokinesis 4)
- DPF1 (double PHD fingers 1)
- DPYSL4 (dihydropyrimidinase like 4)
- DYRK3 (dual specificity tyrosine phosphorylation regulated kinase 3)
- EFNB3 (ephrin B3)
- ELOVL4 (ELOVL fatty acid elongase 4)
- FKBP1B (FKBP prolyl isomerase 1B)
- FYN (FYN proto-oncogene, Src family tyrosine kinase)
- GEM (GTP binding protein overexpressed in skeletal muscle)
- GFPT2 (glutamine--fructose-6-phosphate transaminase 2)
- GLDC (glycine decarboxylase)
- GLRX (glutaredoxin)
- GMPR (guanosine monophosphate reductase)
- GRK5 (G protein-coupled receptor kinase 5)
- HBEGF (heparin binding EGF like growth factor)
- HEY1 (hes related family bHLH transcription factor with YRPW motif 1)
- HLA-DMB (major histocompatibility complex, class II, DM beta)
- HOXA1 (homeobox A1)
- HPCAL4 (hippocalcin like 4)
- HYAL1 (hyaluronidase 1)
- IFI6 (interferon alpha inducible protein 6)
- IFIT1 (interferon induced protein with tetratricopeptide repeats 1)
- IL21R (interleukin 21 receptor)
- ITM2C (integral membrane protein 2C)
- KIAA0513 (KIAA0513)
- KIF21B (kinesin family member 21B)
- KLHL24 (kelch like family member 24)
- LYST (lysosomal trafficking regulator)
- MAPRE2 (microtubule associated protein RP/EB family member 2)
- MUC3B (mucin 3B, cell surface associated)
- NAP1L3 (nucleosome assembly protein 1 like 3)
- NEAT1 (nuclear paraspeckle assembly transcript 1)
- NPC1 (NPC intracellular cholesterol transporter 1)
- NR6A1 (nuclear receptor subfamily 6 group A member 1)
- OASL (2'-5'-oligoadenylate synthetase like)
- PADI3 (peptidyl arginine deiminase 3)
- PLCD1 (phospholipase C delta 1)
- PLEKHF1 (pleckstrin homology and FYVE domain containing 1)
- PPM1E (protein phosphatase, Mg2+/Mn2+ dependent 1E)
- PRPH (peripherin)
- PSMB9 (proteasome 20S subunit beta 9)
- PTAFR (platelet activating factor receptor)
- RAI2 (retinoic acid induced 2)
- RGCC (regulator of cell cycle)
- RGL1 (ral guanine nucleotide dissociation stimulator like 1)
- RGS2 (regulator of G protein signaling 2)
- RND1 (Rho family GTPase 1)
- RNFT1 (ring finger protein, transmembrane 1)
- RPL3L (ribosomal protein L3 like)
- RPS6KA5 (ribosomal protein S6 kinase A5)
- RTN2 (reticulon 2)
- RUNDC3B (RUN domain containing 3B)
- SELENOP (selenoprotein P)
- SERPINB5 (serpin family B member 5)
- SERPINB9 (serpin family B member 9)
- SERPINI1 (serpin family I member 1)
- SH3GL3 (SH3 domain containing GRB2 like 3, endophilin A3)
- SIRT4 (sirtuin 4)
- SLC17A7 (solute carrier family 17 member 7)
- SLC30A3 (solute carrier family 30 member 3)
- SORBS1 (sorbin and SH3 domain containing 1)
- ST3GAL5 (ST3 beta-galactoside alpha-2,3-sialyltransferase 5)
- STON1 (stonin 1)
- SYNE3 (spectrin repeat containing nuclear envelope family member 3)
- SYT11 (synaptotagmin 11)
- TBXA2R (thromboxane A2 receptor)
- TENT5C (terminal nucleotidyltransferase 5C)
- TMEM45A (transmembrane protein 45A)
- TUFT1 (tuftelin 1)
- TXNIP (thioredoxin interacting protein)
- VAMP1 (vesicle associated membrane protein 1)
- ZBTB18 (zinc finger and BTB domain containing 18)
- ZCCHC24 (zinc finger CCHC-type containing 24)
- ZDHHC11 (zDHHC palmitoyltransferase 11)
- ZNF10 (zinc finger protein 10)
- ZNF204P (zinc finger protein 204, pseudogene)

Decreased expression (99):
ACKR3, ADNP, AMIGO2, AP5S1, ARHGEF1, ARHGEF16, ATAD2B, BATF, BRINP3, C5AR2, CALHM2, CASD1, CBFA2T3, CCND1, CDK5RAP2, CLCF1, CNNM1, COIL, CTCF, CTDSP1, CUL1, CXCL12, CYP26A1, DKK1, DNAJC7,
EGR3, EOGT, FAM30A, FJX1, FOSL1, FOXA1, GABPA, GABPB1, GALNT14, GMEB1, HIRIP3, HIVEP1, IL4R, INHBB, INTS14, IRS1, IRX5, ITPKB, KCNN4, KCTD15, KEAP1, KLF3, LIG3, LRFN4, LUC7L2,
LY6D, LY6G5C, MEPCE, MRM1, MSL1, MYC, MYD88, NACC2, NLRX1, NR2F6, NRIP1, NSMAF, NUAK1, OSGIN1, P2RY6, PCDHB3, PDGFA, POGK, PPCS, PRCC, PRR15L, RASGRP1, RNF220, RWDD3, SEMA4C,
SETD1B, SH2D4A, SLC6A14, SNHG3, SREK1, SRSF4, STC2, TLCD3A, TNS3, TRIB3, TRMT2A, TSKU, UBTF, UBXN8, USP21, XBP1, YJU2, ZBED1, ZFHX3, ZHX2, ZIC1, ZMIZ1, ZNF692, ZNHIT2
